CPC011 VCAP 24H-miglitol-10.0
Homo sapiens, Enrichr library LINCS L1000 Chem Pert

Set type: genes differentially expressed after treatment with a drug or compound
Resource: https://clue.io/

Up-regulated or higher (43):
- AAGAB (alpha and gamma adaptin binding protein)
- ALG12 (ALG12 alpha-1,6-mannosyltransferase)
- ANKRA2 (ankyrin repeat family A member 2)
- APBA1 (amyloid beta precursor protein binding family A member 1)
- ASMT (acetylserotonin O-methyltransferase)
- ATF7IP (activating transcription factor 7 interacting protein)
- ATN1 (atrophin 1)
- ATP2B1 (ATPase plasma membrane Ca2+ transporting 1)
- BHLHE40 (basic helix-loop-helix family member e40)
- CAPN6 (calpain 6)
- CD84 (CD84 molecule)
- CEP170 (centrosomal protein 170)
- CLDN15 (claudin 15)
- CTAGE11P (CTAGE family member 11, pseudogene)
- CTBP2 (C-terminal binding protein 2)
- CYP2A7 (cytochrome P450 family 2 subfamily A member 7)
- DCUN1D4 (defective in cullin neddylation 1 domain containing 4)
- DNAJC12 (DnaJ heat shock protein family (Hsp40) member C12)
- EDEM3 (ER degradation enhancing alpha-mannosidase like protein 3)
- EXT1 (exostosin glycosyltransferase 1)
- FERMT2 (FERM domain containing kindlin 2)
- GPR161 (G protein-coupled receptor 161)
- HCRTR2 (hypocretin receptor 2)
- HEXA (hexosaminidase subunit alpha)
- IDUA (alpha-L-iduronidase)
- IFNA2 (interferon alpha 2)
- IGLV6-57 (immunoglobulin lambda variable 6-57)
- ITGB1BP1 (integrin subunit beta 1 binding protein 1)
- KLHL22 (kelch like family member 22)
- ME2 (malic enzyme 2)
- MOG (myelin oligodendrocyte glycoprotein)
- NOSIP (nitric oxide synthase interacting protein)
- NPRL3 (NPR3 like, GATOR1 complex subunit)
- NUDT9 (nudix hydrolase 9)
- NUP210 (nucleoporin 210)
- P2RY13 (purinergic receptor P2Y13)
- PAFAH1B1 (platelet activating factor acetylhydrolase 1b regulatory subunit 1)
- PROS1 (protein S)
- SOS2 (SOS Ras/Rho guanine nucleotide exchange factor 2)
- SPAG7 (sperm associated antigen 7)
- SPRED2 (sprouty related EVH1 domain containing 2)
- TRAPPC6A (trafficking protein particle complex subunit 6A)
- ZNF862 (zinc finger protein 862)

Down-regulated or lower (31):
- DUSP3 (dual specificity phosphatase 3)
- APLNR (apelin receptor)
- PLSCR2 (phospholipid scramblase 2)
- GNL3L (G protein nucleolar 3 like)
- SMYD3 (SET and MYND domain containing 3)
- SYTL2 (synaptotagmin like 2)
- CACNA1G (calcium voltage-gated channel subunit alpha1 G)
- IL27RA (interleukin 27 receptor subunit alpha)
- PAK4 (p21 (RAC1) activated kinase 4)
- ALOX5 (arachidonate 5-lipoxygenase)
- DDB2 (damage specific DNA binding protein 2)
- YBX3 (Y-box binding protein 3)
- CHKB (choline kinase beta)
- PGRMC1 (progesterone receptor membrane component 1)
- DKC1 (dyskerin pseudouridine synthase 1)
- TEAD3 (TEA domain transcription factor 3)
- AOX1 (aldehyde oxidase 1)
- CD7 (CD7 molecule)
- ARRB2 (arrestin beta 2)
- ASS1 (argininosuccinate synthase 1)
- AURKA (aurora kinase A)
- AKT1 (AKT serine/threonine kinase 1)
- ANGPTL4 (angiopoietin like 4)
- BCKDHB (branched chain keto acid dehydrogenase E1 subunit beta)
- GM2A (ganglioside GM2 activator)
- MLLT11 (MLLT11 transcription factor 7 cofactor)
- ADM (adrenomedullin)
- TCF12 (transcription factor 12)
- CES3 (carboxylesterase 3)
- C2CD2 (C2 calcium dependent domain containing 2)
- GFPT1 (glutamine--fructose-6-phosphate transaminase 1)
